Organism: Homo sapiens
Source: Enrichr library LINCS L1000 Chem Pert
Set type: genes differentially expressed after treatment with a drug or compound
Resource: https://clue.io/

Up-regulated or higher (198):
DKFZP434A062, PNP, COX7C, IDH3A, TAX1BP1, TBC1D1, CYP1A2, TGFBR2, VCL, ADRA2B, DTX2, PPIA, PPP1CA, TALDO1, CDC14A, KIAA0509, CLU, BCKDK, PRKCI, NRP2, KCNK5, ALDH1L1, SLC30A3, CAPN10, KIF18B,
ATP1A1, CALHM2, IL22RA1, TNK2, NBR1, PGAM1, HUNK, GINS3, KCNMA1, ABI2, DCAF11, PPFIBP2, ITM2B, ERLIN1, IL27RA, RBCK1, WASHC3, ACAA2, UBQLN2, LAP3, KCNH6, CPA2, IPO9, ENSA, ATP6V0A1,
PTPN21, ATP2B1, IL17RC, ABR, COPZ2, GATA2, CACNG4, GCLC, IL16, PID1, DNMT1, ATP6V0E1, UBR7, COCH, AGO2, TCP10L, PDE4DIP, CCKAR, BCLAF1, TCEAL4, CFH, ARHGEF3, PDE3B, STK38, HSPB3,
SYTL2, CACNG5, KDM4A, APOOL, CRBN, INTS9, DLEC1, ADCYAP1, CDH3, HLF, ZNF195, APOBEC3G, IFT122, CAPRIN1, EPHX2, MIA2, HMGA2, LOC145678, KIAA0894, NOS2, DDX31, ATXN10, HACL2, FZD3, KCNJ1,
P2RY2, DTL, PPP2R5B, TRIM13, NCR3, BTBD2, RAD50, GTF2H2B, IER3, MAP2K2, CDC20, EI24, COX7A2, PRR14, PPP2R5C, PATJ, TANC2, NOS3, MT1G, PPP6R1, UBE2C, FOXM1, AURKA, GRIN1, MPP3,
IMPDH1, BTF3P11, TCF3, PKP3, NRXN3, SYNRG, LSM14A, KLHL26, ETV2, NPTN, DPM2, MTMR7, TAFAZZIN, MARS1, ESR1, FBXL12, C1QB, DPYSL3, PIGH, PRPF18, BCL10, CAST, IFNW1, NRIP3, EPS8L1,
EFCAB14, TG, IDH2, KIRREL1, MEIS3P1, ID4, ITGA4, CCND2, CHAC1, PSMD9, RTN3, SFRP1, HOMER2, CLDN7, HNRNPH3, CNTNAP2, IVD, BRD3OS, HSPG2, HUS1, POLR2I, PLPBP, DDX28, P2RY14, AP1S1,
SMC1A, AASS, OPRPN, MLEC, REEP5, STUM, MRPS12, HTR5A, AKAP13, ITPR1, TAPBPL, TAF4, ATF1, ADH5, E2F3, FBXO7, KRT4, NABP1, GUF1, PTPRJ, ULK2, JPT2, VWA7

Down-regulated or lower (104):
- ABHD5 (abhydrolase domain containing 5, lysophosphatidic acid acyltransferase)
- ACRV1 (acrosomal vesicle protein 1)
- ADAMTS7 (ADAM metallopeptidase with thrombospondin type 1 motif 7)
- ADGRB1 (adhesion G protein-coupled receptor B1)
- ADGRB3 (adhesion G protein-coupled receptor B3)
- ALX3 (ALX homeobox 3)
- ARF1 (ARF GTPase 1)
- ARHGAP35 (Rho GTPase activating protein 35)
- ARPP19 (cAMP regulated phosphoprotein 19)
- ARTN (artemin)
- ATP1B1 (ATPase Na+/K+ transporting subunit beta 1)
- ATP2B2 (ATPase plasma membrane Ca2+ transporting 2)
- ATP7A (ATPase copper transporting alpha)
- ATXN7L1 (ataxin 7 like 1)
- B4GALT1 (beta-1,4-galactosyltransferase 1)
- BAHD1 (bromo adjacent homology domain containing 1)
- BCAT1 (branched chain amino acid transaminase 1)
- BNIP3 (BCL2 interacting protein 3)
- C19orf53 (chromosome 19 open reading frame 53)
- CALM1 (calmodulin 1)
- CALM3 (calmodulin 3)
- CAPRIN2 (caprin family member 2)
- CASP2 (caspase 2)
- CASP7 (caspase 7)
- CEP135 (centrosomal protein 135)
- CHL1 (cell adhesion molecule L1 like)
- CNTNAP1 (contactin associated protein 1)
- COASY (Coenzyme A synthase)
- COBLL1 (cordon-bleu WH2 repeat protein like 1)
- CSTF1 (cleavage stimulation factor subunit 1)
- CTNNA1 (catenin alpha 1)
- CTTN (cortactin)
- CYP19A1 (cytochrome P450 family 19 subfamily A member 1)
- CYP3A43 (cytochrome P450 family 3 subfamily A member 43)
- DAXX (death domain associated protein)
- DCK (deoxycytidine kinase)
- DEPDC5 (DEP domain containing 5, GATOR1 subcomplex subunit)
- DLG3 (discs large MAGUK scaffold protein 3)
- DLGAP1 (DLG associated protein 1)
- DLX5 (distal-less homeobox 5)
- DNPH1 (2'-deoxynucleoside 5'-phosphate N-hydrolase 1)
- EFCAB14 (EF-hand calcium binding domain 14)
- EGFR (epidermal growth factor receptor)
- ELF1 (E74 like ETS transcription factor 1)
- ELK1 (ETS transcription factor ELK1)
- EPB41L1 (erythrocyte membrane protein band 4.1 like 1)
- ESRP2 (epithelial splicing regulatory protein 2)
- ESRRA (estrogen related receptor alpha)
- ETV6 (ETS variant transcription factor 6)
- FAS (Fas cell surface death receptor)
- FERMT2 (FERM domain containing kindlin 2)
- FGFR2 (fibroblast growth factor receptor 2)
- FLNB (filamin B)
- FN1 (fibronectin 1)
- FXR2 (FMR1 autosomal homolog 2)
- GALR3 (galanin receptor 3)
- GAR1 (GAR1 ribonucleoprotein)
- GATA3 (GATA binding protein 3)
- GGA1 (golgi associated, gamma adaptin ear containing, ARF binding protein 1)
- HADHB (hydroxyacyl-CoA dehydrogenase trifunctional multienzyme complex subunit beta)
- HCG4B (HLA complex group 4B)
- HCN2 (hyperpolarization activated cyclic nucleotide gated potassium and sodium channel 2)
- HGFAC (HGF activator)
- HNRNPA1 (heterogeneous nuclear ribonucleoprotein A1)
- HNRNPH2 (heterogeneous nuclear ribonucleoprotein H2)
- HOOK1 (hook microtubule tethering protein 1)
- HOXA10 (homeobox A10)
- HSPA1A (heat shock protein family A (Hsp70) member 1A)
- ICAM3 (intercellular adhesion molecule 3)
- LPGAT1 (lysophosphatidylglycerol acyltransferase 1)
- MAP2K7 (mitogen-activated protein kinase kinase 7)
- MEF2C (myocyte enhancer factor 2C)
- MRPL19 (mitochondrial ribosomal protein L19)
- NELFB (negative elongation factor complex member B)
- NIBAN1 (niban apoptosis regulator 1)
- NPEPL1 (aminopeptidase like 1)
- NT5DC2 (5'-nucleotidase domain containing 2)
- OXCT1 (3-oxoacid CoA-transferase 1)
- PRKACA (protein kinase cAMP-activated catalytic subunit alpha)
- QTGAL (queuosine-tRNA galactosyltransferase)
- RAB3A (RAB3A, member RAS oncogene family)
- REEP4 (receptor accessory protein 4)
- RNF39 (ring finger protein 39)
- RPA1 (replication protein A1)
- RPL39L (ribosomal protein L39 like)
- RPP38 (ribonuclease P/MRP subunit p38)
- RREB1 (ras responsive element binding protein 1)
- RUVBL1 (RuvB like AAA ATPase 1)
- RXYLT1 (ribitol xylosyltransferase 1)
- SATB1 (SATB homeobox 1)
- SEC61A2 (SEC61 translocon subunit alpha 2)
- SESN1 (sestrin 1)
- SINHCAF (SIN3-HDAC complex associated factor)
- SLC25A16 (solute carrier family 25 member 16)
- SMNDC1 (survival motor neuron domain containing 1)
- SNTB2 (syntrophin beta 2)
- STAMBP (STAM binding protein)
- STAT5B (signal transducer and activator of transcription 5B)
- TGFBR2 (transforming growth factor beta receptor 2)
- TLR4 (toll like receptor 4)
- TNFRSF21 (TNF receptor superfamily member 21)
- TNFRSF4 (TNF receptor superfamily member 4)
- TSPAN4 (tetraspanin 4)
- UBE3B (ubiquitin protein ligase E3B)

Gene list: CPC006 SKM1 6H-BRD-K04853698-10.0
